Organism: Homo sapiens
Source: Harmonizome dataset Carcinogenome Chemical Perturbation Carcinogenicity Signatures
Set type: small molecule perturbation
Association: gene-small molecule perturbation associations by differential expression of gene following small molecule perturbation
Measurement: gene expression by L1000 assay

Increased expression (1000):
POLD4, S100A4, TMEM50A, PRAF2, ALDOC, VAT1, RBKS, UBE2L6, PRSS23, BNIP3L, GNAI2, PLCB3, DRAP1, NUCB2, WFS1, DYNLT3, PRCP, SERPINE1, FYN, NIPSNAP1, HIF1A, CEMIP2, GAA, SERTAD3, MOSPD3,
AGR2, GLRX, DNAJB2, NME7, MLLT11, NIT1, TIPARP, PSME1, SPAG4, TGFBR2, TM7SF2, STXBP1, CDPF1, DHRS7, FGFR4, ST3GAL5, FOXO4, OTUB2, PRKCH, P4HA2, METRN, FHL2, CDK19, PPP4C, PBXIP1,
DECR1, CDIPT, HCFC1R1, LGMN, BLVRA, ATP1B1, TBPL1, DYRK3, FUT1, CREG1, ATP6AP2, CDR2L, MAN2B1, TM4SF20, GABARAPL2, HS2ST1, DOK7, DUSP4, RRAS, APBB1, PTPN1, CLDND1, TNFRSF1A, ITGAV, PLA2G15,
ATOSB, ABHD6, LCMT1, BCORL1, ARHGEF3, COL21A1, GET1, IL1B, CHIC2, TRAK2, STX5, ANO10, RABAC1, RAB31, FAT1, MBD5, MUC13, WBP1L, GPC3, TXNRD1, TIMP2, CLDN18, SHARPIN, GRN, STAT1,
FAM114A1, STUB1, BOLA2B, SLC19A3, SFXN3, IGF2R, SLC35A1, PDZD7, MKNK1, CCNH, SSBP2, TCIM, DHRS1, MARK4, PFKFB4, ULBP2, FIG4, HMG20B, EGR3, DSTN, SCAND1, HDAC5, JARID2, CALCOCO1, TMPRSS15,
MMP24OS, INSIG2, TMEM184B, PSENEN, PFKFB3, SIPA1, AGBL5, SNAP29, GNAI1, SYNGR3, GSTA3, RNF167, ZMIZ1, PRRG1, GDI1, CNPY4, CYB5R3, EPB41L2, ELOVL4, SEMA3B, ENO2, CSF1R, C1QL1, SKIC2, SPAG16,
WDTC1, RAP1GAP, H1-0, ABCG1, TCTN1, GATA3, GMCL1, GPR137B, SEMA3G, OCEL1, BACE2, RAP1A, RTN3, CAMK2N1, TSPAN13, SLC2A6, APOA4, RAB13, GCC2, TRIB1, SMPDL3A, MRPL33, USP9X, ADRA2B, IFI6,
GSTA1, KLHL9, SARAF, UBTD1, TRIM62, EHD2, PPP6R1, ASAP3, ADRB2, TWF2, TRIM2, CSRP1, IGF1R, LTBP4, IER3, MFGE8, RAB17, CLSTN3, MLPH, CCS, ELOB, ENAH, LEPROTL1, TMEM134, DUSP6,
GDE1, CALCOCO2, SVEP1, HSD17B11, MMD, ANXA9, WHRN, GM2A, STX4, CRYZ, INHA, OXSR1, GNS, STX7, CHMP1B, AADAC, NEDD9, PRKAA2, CNN3, SNCG, CD55, KCNMB4, TSPAN15, DNAJA2, RNLS,
MAP1LC3C, CADM1, KCTD17, CXCL2, SMPD3, ATG2A, ATP1B3, SDC3, ZMAT5, NR4A3, SH3BGRL3, RNF11, HSD3B1, ARID5B, GULP1, ELOVL5, SGCE, IFT70A, CHRNA9, YTHDF1, TUBB2B, MNT, IL36RN, CUTA, CETN2,
ECHDC3, LRP10, NISCH, INTS3, BCAS4, INPP4B, PROS1, PLAAT3, GLO1, PM20D1, HEBP1, CYP4F12, XPNPEP1, TUBB4A, REG1A, MAP1LC3B, TBX3, PLA1A, EDIL3, PXMP2, GNA12, UBE2V1, GBP2, GNA13, VNN2,
NECTIN2, HS1BP3, KIFAP3, OR1A1, KIF3C, HSPB8, DNAJC4, SLC19A2, SPANXB1, KDM6B, TOP6BL, RNF103, WDR26, SPATA2L, SERPINB9, TPPP3, BBOF1, PDE6D, EGLN3, TMEM40, IFNG, EPPK1, SAMHD1, CTSA, TFF2,
RASAL1, RND1, ST13, PIK3C2B, TUBA4B, EXOC3, DGKA, PGR, ID2, MINPP1, GRINA, YPEL5, MBNL2, OSR2, MTMR11, SERPINB7, ZNF768, PYCR1, MVP, AMPD2, GTF3C1, WIPI1, KIAA0930, PPP2R5B, AAMDC,
ABLIM3, ALPG, ETNK2, SPTSSA, CYP2C18, VKORC1, DCBLD2, TPM1, SCGB1A1, SLC22A4, NHERF1, DUSP14, TNNT1, PGRMC2, P4HB, DZANK1, ADAT1, KCNK3, IL1R1, MAF, SPANXA1, ITM2C, CRLF1, ARHGAP29, TNFRSF21,
SPSB3, MSI1, CD3E, SFTPA2, SPEF1, IFT54, MAFK, KCNIP2, EYA1, TMEM45A, PRSS2, KIAA0040, AGER, PLCB1, BICDL1, SALL2, SCARB1, PARD6A, WASHC5, SSR3, RPS6KB2, BBS1, SNX24, CCL27, OPLAH,
PDK4, ARL3, MAOB, ZNHIT1, DOCK1, GSTA4, STX12, TAF13, PMP22, CIDEC, PLD3, TFPI, CALU, ADGRL1, CRADD, PDGFD, OSBPL10, F3, EZR, ATG101, CTSF, LPCAT3, MIDEAS, CDK2AP2, PEG10,
ABCA7, L1CAM, IRS1, PRSS3, MAPKAPK2, RAB4B, PPFIA3, GDAP2, PDLIM1, KCTD5, N4BP3, CLDN5, ASB13, IFT52, ABHD17B, COPA, PIK3C3, MEP1B, IDS, ACBD4, NELFE, TMEM135, ASMTL, SLC25A44, MCOLN1,
CORO1A, RPS6KC1, SULT1C4, CHRDL1, DHX40, ARMC9, IFT81, CLBA1, PRDM12, ALS2CL, REC8, LY6G6C, DSG1, SPINK4, CYP11B2, TMCC1, ATP8B2, SEMA3F, P4HA1, SPSB1, SPDEF, CCL20, CLDN9, MINDY1, GABARAPL1,
FUT8, SLC50A1, CRX, TFF1, ARSF, AMZ2, IQCC, GOLGB1, GRK5, AFF3, MAN1A1, INO80B, TUBG2, DEFA6, SLC67A1, KRT1, DNAI1, IGFBP2, GNB5, CTNNBIP1, APPL2, CSF3, PID1, GUK1, CANT1,
LRRC1, BEST1, CLSTN2, YIPF6, ABCC2, KRT3, NMT2, F2RL1, ACTR5, SEZ6L2, GABARAP, PARD6B, CSNK1A1, FAM131A, POLG2, NDRG4, DYNC2I1, SP4, RBBP9, PCYT1A, KRT2, GNAZ, SLC17A5, ORAI3, SDK2,
LORICRIN, FNBP1L, IFT57, SHC1, IFT27, IFT140, BEX3, COX7A2L, STX2, KDM5B, ALOXE3, CEMP1, DMBT1, PELO, ZNF155, RAB3IL1, PNRC1, FAXDC2, MITF, NKAIN1, RAP2A, ZNRD2, HAL, CFAP45, NECTIN3,
TNFSF8, WDR45B, HUNK, FGD1, IL11, MFF, RTL8C, POF1B, PIK3C2A, NFIL3, VPS35, RAI2, AVPI1, CLTC, RAB26, GDF11, PITPNA, BMPR1B, RAB8B, SOX12, PSMA6, GPSM3, SNX6, MRTFB, FFAR1,
AP1B1, STX10, NTSR1, OTOR, AKAP4, CREB5, COL7A1, MUL1, STUM, CHD4, SERPINI1, SNTA1, ATP6V1B1, APOB, SYT17, SYT13, ORMDL2, CIDEA, PRAMEF12, MYRF, ITIH5, RHOC, DNAJC1, CFAP69, FAH,
ATP7A, MAPRE3, TOX4, KCNJ13, DEFA5, BLVRB, MARCHF2, REG3A, WIPI2, MOSPD2, WDR44, ZC2HC1C, BMAL1, RUBCN, CAMLG, FAM107A, TPGS2, PRR14, THTPA, CD6, ENDOU, IRS2, CYP3A7-CYP3A51P, ST8SIA4, SSX2,
HBP1, MYC, SMIM29, UGT2B15, WASF1, CATSPERZ, EHD1, CCP110, OS9, SEMA6C, CD47, ATP4A, FOSL2, PITPNM1, TRIM9, CARMIL1, NPY1R, RUNX3, SENP2, FAM117A, CCDC85B, DFFA, MAPK3, UST, TUSC2,
DOK4, OSBPL2, LILRA3, OSMR, ADIRF, LTA4H, IST1, CD22, DRC3, KLHDC2, IL33, APLP1, ELL3, TMEM230, SUCO, KIR2DL5A, POLR2I, TTLL1, MYH9, VAMP3, EFHC1, AOX1, FNDC4, SLC5A1, TMEM59,
CDK5, DBN1, CPOX, DNAJC12, CAV2, HOMER2, NDRG3, HIVEP3, ABCD3, CHSY1, TCFL5, HPCAL1, PKIG, NPTXR, AHCYL1, MFSD1, HSF2BP, EVI5, ABLIM1, TKTL1, IPPK, BCAR3, STN1, PRSS8, PALM,
SOX3, BAD, OSBP, EPAS1, CD101, PHF20L1, ANKZF1, SLC7A9, DLGAP4, KLRC1, PGPEP1, PLPPR2, MTSS1, FGG, ACSBG1, FCHO1, PIEZO2, SLC9A1, EXTL2, ISG15, LDHC, SEPTIN2, CAPZB, CBX4, LMF1,
EIF4EBP2, BCL2L1, IQSEC2, TSPAN9, TMEM165, ATG4B, GCNT1, UBN1, ITPKC, RELA, UBE2H, ZMYND10, ARHGAP17, BBLN, CCDC186, GALNT6, DNM3, KCTD20, ARMCX4, ARFIP2, ACE, MAGED1, FSTL3, THBD, CEP131,
TRAPPC9, GIPR, OPTN, LCE2B, GPR52, MAN1A2, C5AR2, RING1, EDNRB, TNFSF9, NDRG1, LSP1, GNAI3, ADAM28, CCDC170, AGPAT1, EPHB2, NPY5R, TINF2, PINK1, ABHD8, SCNN1A, NXPH4, SPAG8, CARD10,
DMPK, DNALI1, C4BPA, NAB2, CD8A, LDLRAD4, IGBP1, SLC7A7, GNG11, ZNF286A, FBXO2, PCGF2, FBXL2, ENPEP, TGM3, ATRN, EIF3L, CST5, SSR2, ANG, LAMP2, ABCC1, MANBA, DNASE1, KPLCE,
ZKSCAN5, LIG4, GAGE8, ZNG1A, AHNAK2, MGST3, ZKSCAN3, FAM110A, NR4A2, RET, FHIT, AMDHD2, UBXN1, ABI2, ZDHHC3, AKR1C4, PAMR1, PHF21A, WSB1, WDR5B, TGM5, MATCAP2, HSD17B10, LCK, MMAB,
ADAP2, BBS10, EIF2AK3, DLL3, ZFAND3, TEAD3, ATP2B4, PIK3C2G, MXI1, CD3D, FBXW11, LMTK1, FOXK2, PTGFR, NOCT, PI4K2A, BCL10, DDX3X, KSR1, BRDT, PROCR, GAL3ST1, E2F5, RAPGEF4, ANXA13,
CDSN, CYP11A1, PSMA5, KCNK7, PNPLA2, ZFYVE9, SEPHS2, FOXO3, REG1B, SERPINB6, ING4, PLEKHS1, TES, UBXN7, LIN7B, FOSB, PIK3R3, MKRN3, HSD3B2, KRT8, TMEM74B, TNFSF18, CCN5, NR5A2, PTP4A3,
P2RX3, GPR37L1, NOSIP, MAVS, TBC1D16, MTTP, MYBPC3, TMSB15B, KCNA2, RASL11B, UTRN, MAPKAPK3, NFKBIL1, RUNX1, KRT81, ULK1, SLC14A2, CLCN3, WNT16, PLXNB3, A4GALT, KRT9, BACH2, CTSV, ITGB7,
NGB, CRIP2, HADHA, AVPR2, AHNAK, SNAP23, PTPN4, PLD2, SH3GLB2, DNTT, CDK5R2, POC1B-GALNT4, PICALM, STX1A, MAG, SNF8, FBXL12, CCL2, LMAN1L, SLC39A6, ZNF277, HECA, ARHGAP12, CFAP43, MAPK14,
OMG, SEC24A, LOC102723713, WNT4, LAMB4, ZNF385D, PLA2G3, CARHSP1, SFTPC, DCTN3, RHOQ, CD7, ZBBX, ARG2, TRAPPC3, MBOAT7, RWDD2A, TMPRSS5, TSNAXIP1, PSORS1C2, TRIM37, LRRC42, GUCY1A2, SLC10A2, MAGED2,
RNF39, KCNJ3, ELL2, DKK3, WNT7A, LMAN1, ASCL1, GPR162, ZSCAN5A, MUC6, TSC22D2, PSPN, STIM1, GPC1, DNAAF11, DEDD, BIRC7, RECK, ATP7B, NAV2, TP53AIP1, AKAP12, RAB7A, NCK2, ADAMTS5,
TSPYL2, CCL4, ENTPD2, KISS1, MN1, CEPT1, PPME1, APOBEC1, TBL1X, ZNF205, CSNK1G3, BDKRB2, SSX4B, GYG2, SLC24A3, GRM3, DMTF1, UBA1, RHOF, ECI2, NRDC, TRIM49D2, AGTPBP1, PPP4R4, SHTN1,
NTS, MYH10, NBPF19, CCSER2, NUCB1, ROM1, PTAFR, GBX2, SRY, ALDH1A1, CDA, ZNF280A, CDKN2B, SYNGR1, SERINC3, MMP25, TRPC1, ACO1, KLHDC3, RNF24, UBE4B, WWC3, ZNRF4, ZHX3, MEGF8

Decreased expression (865):
KIF20A ADI1 CCNB2 SPAG7 KEAP1 DCK ATF5 CDC45 MSRA PLK1 KIF14 CCNA2 PCBD1 POLE2 SUV39H1 UBE2C ANKRD10 C1QBP PRC1 PCNA CDK1 SLC5A6 TOP2A HMGB2 TUBB6
NCAPG2 CDCA8 FANCI KIF4A NUP85 FOXM1 LMNB1 MCM3 NCAPH FXN CLN6 RPIA NUSAP1 MAD2L1 SPAG5 CCNB1 AURKB KIF11 UBR7 MCM5 MYBL2 KIF15 GINS2 CD320 ZWINT
BIRC5 TP53 PARP2 HERC6 MRPL15 DERA DNMT1 POLA2 KIF23 DLGAP5 NLRP4 DNAJC9 HJURP LYPLA1 HMMR STMN1 RACGAP1 CEP55 DBF4 CHEK1 MCM7 PIMREG CENPA MRPS2 TCERG1
TTK TIPIN SHCBP1 ACOD1 CDC20 BRCA1 BID AURKA RRM2 DONSON BCL7B DEPDC1 SYNE2 SPC25 TACC3 GRWD1 MKI67 DSN1 NSMAF NAT10 PSMG1 BORA LBR DDB2 PBK
TIMELESS MCM4 UBXN8 GINS3 TMPO ASPM SNUPN NSD2 ERCC6L SKA1 ZWILCH CASC3 DCTD NEIL3 MCM9 MORC3 CHAF1B POMK RXYLT1 TLK2 USP1 ASCC3 GINS1 AVEN THUMPD2
MAK16 EXOSC8 C2CD5 TPX2 EXO1 TOR1A PSRC1 PAXIP1 ASF1B NUDT15 LRIG1 HNRNPAB RFC2 POLE MCM10 SORBS3 DDX39A CCNF SPDL1 YKT6 ACOT2 DTL CENPN FBXO5 TRIP13
OIP5 CKAP2 PPIE CENPE CDC25A FASN IRAK1 NUP54 HAUS7 NIP7 HMGB1 PFAS DKC1 LUC7L2 KANSL2 PUF60 YEATS4 DHFR MTHFD1 CCT8 SPOUT1 VBP1 ERAL1 HNRNPM VRK1
SESN1 NOL8 BCS1L EZH2 DAZAP1 RRM1 SPRY2 SNCA KIF18B KRT5 DNM1L TTC31 KIF18A FEN1 BLM CCT7 GLOD4 RFC5 PARPBP DNA2 TK1 PPP3CC MCM6 CDC6 SMC4
NEMP1 TROAP USP39 TCOF1 CENPU H2AX SOAT2 HSPD1 HMGN2 LAMP5 INTS14 PABPC4 RAD51AP1 TDP1 PHF2 HEATR1 PCLAF NEK2 PRPF8 GTSE1 CENPM NUP42 RFC3 ATAD2 SMYD5
AK6 TRMT5 ECH1 TUBGCP3 DDX11 NDC1 CENPI CLPX EIF5 RAD51 SLC35F2 CDK5RAP2 NDUFB2 CDT1 NOP16 DACT1 CCDC59 MCUR1 MRPS7 CBLL1 CDCA3 ARFGAP2 HSPA8 DCPS PLK4
RABEPK TMED1 POLK NUP205 SREK1 ANP32E RBM14-RBM4 ERAP2 POLE3 TFDP1 UPF3B VDAC3 RAB33B GALE NDC80 EVI2B PCNT LOXL1 LANCL2 DDX54 CENPC TARBP2 AHSA1 CKS1B GPHN
ACTA2 PTCD3 RFC4 SLC1A3 IFRD2 APOBEC3A_B GTPBP6 CHAF1A WDR6 MPHOSPH9 PSMB10 KAT7 RPA3 PGM1 MIS18A ELAC2 PMF1-BGLAP SF3A3 SAE1 SMC5 SMNDC1 AIMP2 NMI SRSF4 RPP25
EBNA1BP2 WDHD1 FES EXOSC10 IGFBP7 ARMC6 PDCL3 LYRM1 TRAP1 REPIN1 F8A2 BRIX1 HSPE1 CDKN2AIP ZBTB35 DNAJB14 NUP155 H2AZ1 MRTO4 NCAPG CTCF MRPL39 PAK1IP1 PARP1 CSTF2
CDKN3 SRMS XPO1 CASP6 CYP20A1 BRCC3 APPL1 CSE1L CKS2 TMEM39B NOLC1 DUT WDR18 REXO4 PMS1 RRN3 AEN ISOC1 PRPF4 ANAPC1 TBCE PAF1 COQ6 SMN2 KAT5
MRPS16 CASP3 PUS1 TNIP2 NFKBIB GTPBP8 CLDN8 GNE PTPN9 TPK1 AGMAT DHX30 DNAJC2 SYK DEK GALNT11 NFKB1 STAP2 TOE1 MAPK13 MIS18BP1 TOR3A ASPSCR1 PLSCR1 MCRS1
FAM149A HNRNPA2B1 PHF11 NID2 REEP4 ATP6V1H CTPS1 UCHL5 TUBGCP4 TMEM11 POLD1 PRRG4 SPRR3 NOL11 TMEM176A AP5S1 GARRE1 NUBP2 DCAF17 DCP2 CNTRL PSMC3IP MRPL3 SLC25A2 ECT2
MRPS27 HRAS AUNIP FIRRM POLR3D NLE1 TAF5 SFMBT1 FAN1 YJU2 FAM20B HAUS4 NEK3 PLP2 NT5C2 MYO19 SNRPA1 DEAF1 POLR1G COL3A1 RABGGTA CTSO BARD1 PPP1R8 NUDT1
ENOSF1 MDC1 NOC4L MRPL46 ENTPD6 STAG2 COL5A2 FLOT2 METTL2A SLC20A2 TIMCC FANCC PRR16 MRPL9 SLC4A1AP TMBIM4 CYREN CEBPD ING3 RBM28 KIFC1 CDKN1B CDC23 SETD6 MTX2
RGS4 BUB1 SMPD4 NOP14 PCBP1 PAICS UNG GEMIN4 PEX26 INTS7 ARHGAP11A RCC1 RFWD3 ABCE1 INPP5E AZU1 PTTG1 SARS2 PA2G4 TYMS BAZ1A HOXA10 XPO4 LRRC15 NME6
RPAP3 KDM5D RCC1L KPNA2 PPRC1 AKAP8 ST20-MTHFS VRK2 GGH HIRIP3 SNRPG TYK2 IPO4 CDCA4 NR1D2 NOL9 NCAPD3 NELFB MED16 RAN SMYD2 ARHGAP19 TEAD4 ORC6 PRMT5
GGT5 TSTD2 POLR2D IARS1 MICALL1 ADGRA3 WDR12 KNTC1 GPX7 NUP107 TXLNA PPFIBP2 ZBED1 RBL1 PLOD3 HMGB3 NUP37 TIMM44 TFAM ATRIP EYA2 CNDP2 SRBD1 CHST10 CUTC
CDK5R1 NDUFAF1 POMZP3 ZC3H14 PSMC5 MPDU1 TPD52L2 AK8 SNRPF LSM5 SH3YL1 TRAIP RAB27A PPIF RIOK2 AGK ANP32B ANAPC10 PSMC6 DTYMK CD177 RB1 SELENOT NCLN DDX23
RSRC2 SLC35B1 DDX56 HERC5 ZNF451 POLA1 DPP3 ARL6IP1 PILRB KIF20B TMEM260 TTC27 HELLS NCBP1 YARS2 REEP5 ATAD5 GART PUS7L S100A2 E2F8 TSEN2 SF3B3 ICAM3 CASD1
BATF3 MRPL23 BCLAF1 DPH2 PRMT7 ZCCHC10 PSMA3 ITGB1BP2 INTS15 PMPCA SMARCD2 NIT2 ZNF551 CENPF NFU1 RPN1 PSTPIP2 EEF1E1 FAIM ADH5 ALG9 COL10A1 DDRGK1 PALB2 STAT5B
SMC6 NUP62 TTI2 ACAA1 NOTCH1 MRPL35 THG1L ESRP1 PLPBP SNX11 SLC2A4RG REV1 ZC3H4 PPIH TEX30 LSM6 SF3A2 SAFB GOSR1 RRP9 COPS3 SNRNP40 PRKDC TRIM56 PTS
GMPPB ENO3 AQR CLUH GPN1 CLDN11 LRP8 FNDC3B AHCY CPAP CDC25C RIOX2 VCPKMT RECQL RYR1 TMEM176B RBM19 AARSD1 RWDD2B RBM10 HNRNPH3 BCAS2 SBNO1 MELK UTP25
KAT6B SMAGP SERPINF1 SRPRB ITGB3BP NNT AEBP1 TIMM13 HSP90AA1 POLDIP2 CDC25B MRPL58 WDR43 BNIP1 PLEKHJ1 TRA2B MEPCE ENTPD5 LDHD ERC1 SENP6 FKBP11 LYRM2 LIPT1 UMPS
TRMT2A TMEM87A COQ2 IMMT UIMC1 PSMD5 TGFB3 SLBP SUCLG2 TFCP2 SMCHD1 MTIF2 PRMT1 TSSC4 KLHL2 ECPAS CERT1 RCN1 POGK UPF3A USP19 FOSL1 TOPORS MTM1 P2RX5
CDC7 CDK4 CYB561D2 FBXW2 COX5A NFYB CCDC91 LAGE3 LSM3 CEP192 ELANE SPARCL1 CRTC3 ITGAE RASSF1 NINJ2 THOP1 GAR1 AKAP1 PPP1R12A GCFC2 ZNF282 CAPN15 SFXN1 PTGES3
CNPY3 ARHGEF10L ATIC ARAF HDHD3 TTF1 PTBP1 MOK TRPV2 HAT1 PMEPA1 PYDC1 FNBP4 COIL STEAP3 MTREX CYB5B MAP3K5 LARS2 YRDC GUF1 EDAR LRIG3 MTMR2 QTRT2
CNOT9 MAN2A2 PRKX HINT1 NPM3 RPL39L SRSF2 IVD CLPP HNRNPA1 ELF4 RPL10L E2F1 NAE1 COMMD4 AP3M2 GYG1 ZNF813 IRAK4 UBE2V2 EIF4H MAN2C1 PDS5A IFIT5 EIF1AY
PRRC2B RBM22 MRPL4 ERCC3 SLC25A38 EFHD2 ENDOG POMT1 MTG1 HDGFL3 LY75-CD302 COMMD10 WWC2 BNIP2 FAM111A DNTTIP2 CPSF6 FRAT2 NDUFS3 SRSF7 ZNF106 VPS33B RBM48 CCNE2 PCOLCE
GPATCH1 CTSZ SPTLC1 RBM25 POLR3K URGCP CCL18 ILF2 RMI1 STRN4 GMNN DTD1 MAT2B U2SURP GRPEL1 KLF2 SYNCRIP PARVB USP22 OTUD4 PMCH PUM3 ZCCHC8 NUP210 CEP15
SPECC1L CCL19 STX18 ZNF783 SLC35D1 HROB GREM2 GALP GABPA SUCLA2 TRAPPC12 CBX5 RSPH10B2 ZGPAT ECHDC1 AIMP1 DDX3Y CYCS DNAJC5 CNOT7 MED27 MRPL17 KRT13 FBXL4 POLR3B
RBM3 SRSF10 TEDC2 WDR4 PKIA EXOSC9 CISD1 HMG20A MRM1 RPP30 CDX1 SMARCA2 STOML1 EED TADA2A

Gene set: CRCGN015_MCF10A.TP53.M_24H:C24
vorinostat 1.11 um perturbation at 24 h in MCF10A.TP53.M (Carcinogenome)
